# LJP007 HA1E 24H-WZ-7043-0.37

Organism: Homo sapiens
Source: Enrichr library LINCS L1000 Chem Pert
Set type: genes differentially expressed after treatment with a drug or compound
Resource: https://clue.io/

Up-regulated or higher (40):
- PRAME (PRAME nuclear receptor transcriptional regulator)
- MATN2 (matrilin 2)
- TUBB2B (tubulin beta 2B class IIb)
- GSTM3 (glutathione S-transferase mu 3)
- ADO (2-aminoethanethiol dioxygenase)
- NEBL (nebulette)
- ID4 (inhibitor of DNA binding 4)
- CKB (creatine kinase B)
- NUPR1 (nuclear protein 1, transcriptional regulator)
- POSTN (periostin)
- SPRED2 (sprouty related EVH1 domain containing 2)
- EML1 (EMAP like 1)
- CSNK1A1 (casein kinase 1 alpha 1)
- SCG5 (secretogranin V)
- SCUBE2 (signal peptide, CUB domain and EGF like domain containing 2)
- LRRN3 (leucine rich repeat neuronal 3)
- KRT8 (keratin 8)
- NQO2 (N-ribosyldihydronicotinamide:quinone dehydrogenase 2)
- APBB2 (amyloid beta precursor protein binding family B member 2)
- MSRB2 (methionine sulfoxide reductase B2)
- RSAD2 (radical S-adenosyl methionine domain containing 2)
- BPHL (biphenyl hydrolase like)
- FOLR1 (folate receptor alpha)
- TTC3 (tetratricopeptide repeat domain 3)
- PDE4B (phosphodiesterase 4B)
- MFAP5 (microfibril associated protein 5)
- CNN3 (calponin 3)
- GPER1 (G protein-coupled estrogen receptor 1)
- CXCR4 (C-X-C motif chemokine receptor 4)
- EGR2 (early growth response 2)
- PTN (pleiotrophin)
- DDIT4 (DNA damage inducible transcript 4)
- SOX4 (SRY-box transcription factor 4)
- SCGB2A2 (secretoglobin family 2A member 2)
- NREP (neuronal regeneration related protein)
- GAS1 (growth arrest specific 1)
- ADD3 (adducin 3)
- TNFAIP6 (TNF alpha induced protein 6)
- OLFML3 (olfactomedin like 3)
- COL11A1 (collagen type XI alpha 1 chain)

Down-regulated or lower (32):
- ACAA1 (acetyl-CoA acyltransferase 1)
- BAG3 (BAG cochaperone 3)
- BCL11A (BCL11 transcription factor A)
- C3 (complement C3)
- CA1 (carbonic anhydrase 1)
- CD74 (CD74 molecule)
- CDC20 (cell division cycle 20)
- CST3 (cystatin C)
- CTSC (cathepsin C)
- CTSH (cathepsin H)
- ENG (endoglin)
- ETS1 (ETS proto-oncogene 1, transcription factor)
- F13A1 (coagulation factor XIII A chain)
- GALNT14 (polypeptide N-acetylgalactosaminyltransferase 14)
- GNLY (granulysin)
- HLA-DPA1 (major histocompatibility complex, class II, DP alpha 1)
- IPO13 (importin 13)
- ITGA6 (integrin subunit alpha 6)
- KRT6A (keratin 6A)
- KRT6B (keratin 6B)
- LCP1 (lymphocyte cytosolic protein 1)
- LYZ (lysozyme)
- MBNL2 (muscleblind like splicing regulator 2)
- PLA2G2A (phospholipase A2 group IIA)
- S100A8 (S100 calcium binding protein A8)
- S100A9 (S100 calcium binding protein A9)
- SELENOP (selenoprotein P)
- SPRR1B (small proline rich protein 1B)
- TCN1 (transcobalamin 1)
- TGFBI (transforming growth factor beta induced)
- TM4SF1 (transmembrane 4 L six family member 1)
- VDAC1 (voltage dependent anion channel 1)
